# CPC012 PC3 24H-BRD-K19624190-10.0

Organism: Homo sapiens
Source: Enrichr library LINCS L1000 Chem Pert
Set type: genes differentially expressed after treatment with a drug or compound
Resource: https://clue.io/

Up-regulated or higher (95):
- ABCA4 (ATP binding cassette subfamily A member 4)
- ACSF2 (acyl-CoA synthetase family member 2)
- ACTG1 (actin gamma 1)
- ACTL7A (actin like 7A)
- ADAMTS8 (ADAM metallopeptidase with thrombospondin type 1 motif 8)
- ADARB1 (adenosine deaminase RNA specific B1)
- ADCY2 (adenylate cyclase 2)
- ADH5 (alcohol dehydrogenase 5 (class III), chi polypeptide)
- ADSL (adenylosuccinate lyase)
- AHNAK (AHNAK nucleoprotein)
- AKR1C2 (aldo-keto reductase family 1 member C2)
- AKT1 (AKT serine/threonine kinase 1)
- ANP32A (acidic nuclear phosphoprotein 32 family member A)
- APEH (acylaminoacyl-peptide hydrolase)
- APOE (apolipoprotein E)
- ARHGAP19 (Rho GTPase activating protein 19)
- ARHGAP22 (Rho GTPase activating protein 22)
- ARHGEF3 (Rho guanine nucleotide exchange factor 3)
- ASAP2 (ArfGAP with SH3 domain, ankyrin repeat and PH domain 2)
- ASRGL1 (asparaginase and isoaspartyl peptidase 1)
- ATF1 (activating transcription factor 1)
- ATP2B1 (ATPase plasma membrane Ca2+ transporting 1)
- ATP6V1E1 (ATPase H+ transporting V1 subunit E1)
- ATXN10 (ataxin 10)
- BAG3 (BAG cochaperone 3)
- BCR (BCR activator of RhoGEF and GTPase)
- BEX4 (brain expressed X-linked 4)
- C2CD5 (C2 calcium dependent domain containing 5)
- CARMIL1 (capping protein regulator and myosin 1 linker 1)
- CCDC106 (coiled-coil domain containing 106)
- CCHCR1 (coiled-coil alpha-helical rod protein 1)
- CCL25 (C-C motif chemokine ligand 25)
- CDHR1 (cadherin related family member 1)
- CDK10 (cyclin dependent kinase 10)
- CDKN2D (cyclin dependent kinase inhibitor 2D)
- CEP72 (centrosomal protein 72)
- CEP76 (centrosomal protein 76)
- CPD (carboxypeptidase D)
- CTRB2 (chymotrypsinogen B2)
- DBH (dopamine beta-hydroxylase)
- DCAF10 (DDB1 and CUL4 associated factor 10)
- DCAF11 (DDB1 and CUL4 associated factor 11)
- DNAI2 (dynein axonemal intermediate chain 2)
- DNAJC6 (DnaJ heat shock protein family (Hsp40) member C6)
- DPYSL4 (dihydropyrimidinase like 4)
- DTNA (dystrobrevin alpha)
- ECEL1 (endothelin converting enzyme like 1)
- EIF3A (eukaryotic translation initiation factor 3 subunit A)
- ERLIN1 (ER lipid raft associated 1)
- FBXO9 (F-box protein 9)
- FLJ42627 (uncharacterized LOC645644)
- FOXC2 (forkhead box C2)
- FRYL (FRY like transcription coactivator)
- GRID2 (glutamate ionotropic receptor delta type subunit 2)
- GTSE1 (G2 and S-phase expressed 1)
- HAVCR1 (hepatitis A virus cellular receptor 1)
- HLF (HLF transcription factor, PAR bZIP family member)
- HNRNPH3 (heterogeneous nuclear ribonucleoprotein H3)
- HOXB8 (homeobox B8)
- IL27RA (interleukin 27 receptor subunit alpha)
- IL6ST (interleukin 6 cytokine family signal transducer)
- ITGBL1 (integrin subunit beta like 1)
- JPT2 (Jupiter microtubule associated homolog 2)
- KCNMA1 (potassium calcium-activated channel subfamily M alpha 1)
- KDM4A (lysine demethylase 4A)
- KIF18B (kinesin family member 18B)
- KIF5C (kinesin family member 5C)
- LAP3 (leucine aminopeptidase 3)
- LLPH (LLP homolog, long-term synaptic facilitation factor)
- MAIP1 (matrix AAA peptidase interacting protein 1)
- MIA2 (MIA SH3 domain ER export factor 2)
- MTMR7 (myotubularin related protein 7)
- NOSIP (nitric oxide synthase interacting protein)
- NR0B2 (nuclear receptor subfamily 0 group B member 2)
- NR4A1 (nuclear receptor subfamily 4 group A member 1)
- NUBP2 (NUBP iron-sulfur cluster assembly factor 2, cytosolic)
- OR2B2 (olfactory receptor family 2 subfamily B member 2)
- PAX4 (paired box 4)
- PLCE1 (phospholipase C epsilon 1)
- PTK2B (protein tyrosine kinase 2 beta)
- PTPRC (protein tyrosine phosphatase receptor type C)
- RAP1GAP (RAP1 GTPase activating protein)
- RBM15B (RNA binding motif protein 15B)
- RFC5 (replication factor C subunit 5)
- RRAGA (Ras related GTP binding A)
- SNCA (synuclein alpha)
- TAF1D (TATA-box binding protein associated factor, RNA polymerase I subunit D)
- TBC1D9 (TBC1 domain family member 9)
- TMCC1 (transmembrane and coiled-coil domain family 1)
- TNFAIP8 (TNF alpha induced protein 8)
- TRAPPC3 (trafficking protein particle complex subunit 3)
- VAV3 (vav guanine nucleotide exchange factor 3)
- VWA7 (von Willebrand factor A domain containing 7)
- WASHC3 (WASH complex subunit 3)
- ZNF329 (zinc finger protein 329)

Down-regulated or lower (50):
GMIP GRK3 GABRA5 ANKRD2 FERMT2 APPBP2 LSR KIFBP PGRMC1 CDC42 NRAS STAT5B AP4S1 HAMP KCNQ1 SNTB2 TIMM17B CD86 BCAT1 ACTR5 BAHD1 KEAP1 PTK2 COPB2 DHRS9
ARMH3 MBNL1 DEGS1 GABRG2 TERF2IP ADGRB3 ANKRD34C SEC61A2 TFDP1 GFI1B OXCT1 LYRM1 ARMC8 MAP3K12 GPATCH3 CD84 JMJD6 C2orf72 CAPRIN1 ZC2HC1C GATA2 ATP6V1D CTNNA1 CAPNS1 CYP2A7
